MCF7 LAPATINIB 10NM 24H
Homo sapiens, Enrichr library Sciplex Drug Perturbation Signatures 2025

Set type: genes differentially expressed after treatment with a drug or compound
Resource: https://jaspar.elixir.no/

Up-regulated or higher (498):
TXNIP, KIF1B, DCP1A, GOT2, PAPSS2, SURF4, RC3H1, TXNDC15, POU2F1, TMEM192, PSPC1, DIAPH2, ISOC2, EEIG2, RPS23, PSMB5, MTCL2, SFXN1, SETD3, PLEKHB2, CXXC5, WDR83OS, PRRC2C, BLM, POLDIP3,
SEL1L, NR6A1, UBP1, CSTB, ANLN, MAN2A1, TFAP2C, METRN, WDR43, MYOF, DDAH1, ERBB4, H2AC6, MRE11, GIGYF2, EIF3E, SLC35F5, N4BP2L2, MPHOSPH9, AK3, MIPOL1, LEPROT, ZNF141, OSBPL9, RBL1,
DHX15, SEC63, KDM4A, EXOC4, DNMT1, PHF20, TRIM33, MARCHF7, PHTF2, KIAA1549, LYPD6B, TMEM64, SGMS1, WNK1, ATP11C, IP6K2, USP4, ARHGEF28, STC2, OAZ1, SHMT1, POLR3A, SIN3A, PMF1-BGLAP, CDK8,
SLC31A1, COPA, SCAP, SRPK2, MAPK14, MB21D2, UBR4, TMEM117, AGR2, TOP6BL, PPP2R5C, DDX24, BCAS4, LARP1, PIBF1, MRPS21, CMTM8, CC2D1A, TMBIM6, GNB1, VPS13A, DDX3X, ATP1B1, USP34, MCC,
INVS, DTNA, CSNK1A1, PLCB4, SYNGR2, ERGIC3, GAK, CYB5B, STT3B, LOXL2, ERO1A, ATRNL1, AKAP9, NRG3, SH3GL1, ZNF516, TNRC6A, ARPP19, DNAAF9, PTPN14, ITGAV, ARHGAP29, SULF2, UBL4A, ATP1A4,
KIF13A, MAGI3, SH3BGRL, ASXL2, MRPS25, OLA1, FOXK2, TXNRD1, GFM2, ARID2, PRUNE2, PTPRF, PAXBP1, IMPDH1, UBE2G1, CST3, HIVEP1, PGR, PRSS23, AP1B1, LIN52, AK1, DNAJB6, TMEM178B, PLEKHH1,
ASTN2, MLPH, ITPRID2, CD2AP, ATP6AP2, EPHA6, MAVS, IGFBP4, POLR2L, CBX5, FAM234A, HDGF, BTBD9, MACROD2, NF1, VPS8, RNF121, GPR137C, RAB3D, CUL3, TARS2, CEP170, CNNM2, STK4, ATXN2,
CLIP1, BICD2, TMED2, FDPS, CAPNS1, PPP3CB, NUP107, SDC1, PACS1, RHBDD3, PPP3CA, TCAF1, PPP1R12B, TMC4, PFN1, PCSK6, ZFAND6, SMURF2, GNAQ, TBX2, EEIG1, YWHAG, STAU2, SFXN2, DENND1B,
TFF3, PRXL2A, NCAPG2, PIP5K1A, CELSR2, TIMM50, TPD52L1, LPGAT1, CUTA, AHNAK, EPHB4, TNFRSF12A, CYB561, CLDN4, ARL6IP5, MGST1, ATOSA, MPP2, PHF21A, SLC25A39, TAF3, GPRC5A, ANXA11, SLC6A14, DEF8,
NRCAM, NOS1AP, ARID1A, SF3B3, JAK2, PBX1, ZNF654, AK7, KMT2E, RALGAPB, GALNT6, SCUBE2, LY6E, PPM1E, STX8, REV3L, SPATS2, BSG, RAD23A, HCFC1, PRKCE, MAZ, LLGL2, ZNF586, FUCA2,
KDM4C, FZR1, BBLN, RHPN2, SQLE, ISOC1, ZMYM2, NBPF1, NR2F2, NXNL2, KAT6B, CERS2, TUFM, MYO1E, ABCA12, HSPD1, NOL4L, TMEM179B, ARSD, CELF1, TSPAN14, STRN3, BLTP2, MDN1, NECTIN1,
SLC9A2, GLG1, CHEK2, CKAP4, MAP3K3, PDE4D, TBC1D1, ESR1, KDELR2, ABHD2, ELAPOR1, ZFYVE26, SFTPA2, IDE, USP42, RET, CHD3, RGS6, GNAS, RFX1, CNNM3, BCAS3, KDM2A, CELSR1, SRPK1,
HECTD1, THAP4, RPL19, LAPTM4B, SPPL2A, SBF2, KPNB1, IGSF1, SKAP2, ELP2, LARS1, ZNF609, ZFYVE9, HMBOX1, KDM6A, NBEA, ITM2B, HSPB1, COX6A1, CATSPERB, GRHL2, ARRDC1, SMAD2, SH3D19, FAM193A,
TNRC18, PANK3, ABCA5, LRP1B, TRERF1, KIF18B, CENPB, GFPT1, HSPA8, ELOVL5, SLC38A2, GDE1, AFF4, FLNB, PTMA, ST8SIA6, DIP2B, CALM1, FAM219A, CLU, PTPRA, GFRA1, NADK, SOS1, PPIC,
NAV1, SPINT2, CHCHD3, SCD, PPM1L, SPG7, SENP6, PTPN12, R3HDM2, SERPINA3, TAF7, KRT18, DDHD1, DNMBP, JARID2, TUT7, MRS2, GLCE, KIF22, PKM, MDGA2, COXFA4, PIAS1, NKTR, PDLIM5,
ZNF83, ATXN1, USP32, TMEM65, PBX3, GNB2, ZFAND3, AGFG1, MBD5, ANK3, PCSK7, TKT, AUTS2, USP8, HECTD4, PDIA6, ARFGEF3, DENND1A, SPOPL, TBC1D8, CHML, FERMT2, SAMD12, VMP1, CRY1,
WWP1, NFE2L2, KTN1, XPO4, WWOX, GLI3, GNPDA1, GPC6, AOPEP, PHACTR2, KATNIP, LAMP2, RHOBTB3, TOB1, DHCR7, MED13, CUX1, VPS72, MMAB, TMCC1, SLC12A2, DYM, LRPPRC, CNTN1, PPP1R13B,
PTPRK, CLDN7, ELOF1, CALCR, RTN4, KDM5A, SET, ZMYND11, ADAMTS19, SUMO2, CLPB, ITGA3, ZDHHC24, RNASE12, UGT2B15, CAMK2G, SUSD6, DCDC2, SREBF2, SETD2, SCAI, CENPE, RABEP1, PRPF40A, MROH1,
PPP1R21, FOXO3, CEP350, KRIT1, NEDD9, FHIT, ERGIC1, TMEM131, CD81, VPS45, XPO1, DDI2, RDX, TMED3, SUGP2, ATP6AP1, UBE2B, MAP2K2, VKORC1L1, KIAA0319L, LOC112694756, SMG6, FOXP1, GTF3A, HSPH1,
NOL10, UBR5, OXR1, LURAP1L, SIPA1L2, ARFGEF2, TMOD3, SF3B2, TGOLN2, CAMSAP2, DPYD, CTSD, SLC39A6, PRLR, KRT8, TRPS1, FREM2, COG5, ANKRD44, WAC, GNPTAB, SYNE2, PCCA

Down-regulated or lower (500):
ACBD6 ACP6 ACTG1 ADAR ADNP AGAP1 AKAP13 ALCAM ANAPC5 ANKRD11 ANXA2 AP1G1 APBB2 APEX1 APPBP2 ARB2A AREG ARHGAP1 ARHGAP17 ARIH1 ASH1L ASPM ATF5 ATP8B1 ATP9A
ATXN3 AVEN BAZ1A BAZ1B BBX BDP1 BIRC6 BMP7 BMPR2 BOD1L1 BPTF BRIP1 BRWD1 BTBD7 BZW2 CACNG4 CAPN8 CAPRIN1 CAPZB CBL CBX1 CCDC170 CCDC47 CCDC6 CCND1
CCSER1 CCT3 CCT8 CCZ1B CD59 CDK17 CDKAL1 CDT1 CDYL CENPF CENPP CHD1 CHD6 CHMP2B CLDN3 CLIC4 CLTC CMIP CMSS1 CNOT10 COX15 CPEB3 CPSF1 CSDE1 CSPP1
CUL5 CYRIB DCAF7 DCTN4 DCTN5 DDX42 DDX6 DENND4C DHRS7B DICER1 DIP2A DNM2 DNPEP DPP9 DRC8 DSCAM DSTN DYNC1H1 DYNLL2 EEF2 EHMT1 EIF2AK2 EIF2S1 EIF3B EIF3H
EIPR1 ELF2 EMP2 ENO1 ENSA EPN2 EPS15L1 ERBB3 ERMP1 ETF1 EXOC6B EYA3 FAM120B FBXL18 FGF13 FNDC3A FNDC3B FOXK1 FTL FTO GABPB2 GAPDH GCC2 GDI2 GEN1
GLRA3 GNG5 GOLM2 GPBP1 GPD2 GSE1 H1-10 H3-3B HARS1 HDGFL3 HDLBP HEATR5B HELZ2 HIF1A HM13 HMGCS1 HNRNPA3 HNRNPC HNRNPH1 HP1BP3 HS3ST3A1 HS6ST3 IDH2 IFI27 IFI6
IFITM3 IGF1R IKBIP INPP4B INSR IQGAP1 IRS1 ISG15 ITPK1 JMJD1C JUP KANSL1 KCNK1 KCNMA1 KDM3B KDM5B KHDRBS1 KIAA1671 KIAA1958 KITLG KPNA6 KRT19 KRT80 KYNU LARGE1
LARP4B LATS1 LCOR LDLRAD4 LIMA1 LITAF LMBR1 LMNA LNPEP LNX1 LPCAT1 LRBA LRMDA LRP5 LRP8 LRRC41 LUC7L3 MACC1 MAGED2 MALRD1 MAN1A2 MAP3K20 MAP4K3 MARCHF6 MARK3
MAST2 MBTD1 MBTPS1 MCU MDM2 MECP2 MED13L METAP2 METTL15 METTL2A MKI67 MLLT10 MPG MPP7 MRPL13 MRPS11 MRTFB MTDH MTMR12 MYBL1 MYH9 MYL6 MYO15B MYO1B NAALADL2
NALF1 NCAPD2 NCOA2 NCOA3 NCOR1 NDUFAF6 NDUFS5 NEBL NECTIN2 NEO1 NHERF1 NIN NLN NMD3 NOP56 NPAS3 NPNT NR3C1 NRDC NRIP1 NRP1 NT5C2 NT5DC1 NT5DC3 NUBPL
OCIAD1 ODR4 OGA ORC3 ORMDL2 OSBPL10 PABPC1 PAN3 PARD3 PARD6B PARP14 PARP9 PAWR PBLD PCBP3 PDS5A PFDN4 PHB1 PIK3C2A PIK3CB PIP4K2A PKN2 PLCB1 PLEKHA5 PLEKHA6
PLOD2 PMEPA1 PMP22 PMS2 PODXL POGZ POLR3C POTEF PPM1D PPM1H PPP1R7 PPP2R2D PRC1 PRKAR1B PRKAR2A PRKRIP1 PROC PRR11 PSEN1 PSMD6 PTGES3 PTRH2 PUM1 PUS7 PXDN
R3HDM1 RAB11FIP3 RAB21 RAB22A RAB2A RAB7A RAD51B RAI1 RALGAPA1 RANBP17 RANBP2 RBBP5 RBL2 RBM15 RBM23 RBM25 RBM39 RCOR1 RERE REST RIMS2 RMDN1 RNASE3 RNF130 RNF150
RNF216 RPAP3 RPL10A RPL12 RPL13A RPL15 RPL18A RPL31 RPL34 RPL35A RPL37 RPL37A RPL38 RPL4 RPL7 RPL8 RPLP1 RPLP2 RPN1 RPRD2 RPS10 RPS11 RPS12 RPS14 RPS17
RPS18 RPS19 RPS2 RPS3 RPS4X RPS5 RPS6 RPS6KA3 RPS6KA5 RPS8 RPS9 RREB1 RRP36 RSF1 RTN4RL1 S100A10 S100A11 SASH1 SCAF4 SCMH1 SEC11A SEC23IP SEC61A1 SELENOI SEPTIN6
SEPTIN9 SETD5 SETDB1 SETX SF3B1 SGCG SIDT1 SIL1 SIPA1L1 SIPA1L3 SLC1A5 SLC25A26 SLC4A7 SLC6A4 SMAD3 SMARCA4 SMARCD2 SMC4 SMCHD1 SMIM14 SMYD3 SND1 SNF8 SNX27 SNX4
SNX6 SNX8 SOX4 SPAG9 SPECC1 SPIDR SRRT ST6GALNAC2 STAG2 STAT1 STOX2 STRBP STXBP1 SUPT4H1 SUPT5H SVIL SYNCRIP SYT12 SYTL2 TAC4 TAF1 TAF15 TAF2 TANC1 TANC2
TANK TAOK1 TATDN1 TBK1 TBL1XR1 TCF12 TENM3 TERF2 TET3 TFDP2 TFF1 THADA THRB THSD4 TIAM1 TJP1 TLE1 TLK1 TMEM120B TMEM164 TMTC2 TNRC6B TOP1 TOP3A TP53
TPM1 TPM4 TRIM27 TRIM44 TRIM56 TRIP11 TRRAP TSPAN15 TTC19 TTC39B TTC7A TUBB TUBD1 TUG1 TYW1 UBA2 UBA52 UBB UBE2D3 UBE2E1 UBE2R2 UBTF UNK USP3 USP9X
VAC14 VGLL4 VPS13B VRK1 WAPL WDPCP WIPF1 WSB1 XBP1 XRCC5 YPEL3 YWHAB YWHAE YWHAZ ZBTB37 ZFP36L2 ZKSCAN1 ZMYND8 ZNF217 ZNF292 ZNF652 ZNF791 ZNFX1 ZNRF1 ZRANB3
